GSE193351 1 V 2 RUXOLITINIB HUMAN
Homo sapiens, Enrichr library RummaGEO DrugPerturbations 2025

Study: GSE193351
Set type: genes differentially expressed after treatment with a drug or compound
Resource: https://rummageo.com/

Up-regulated or higher (774):
ABRACL, ACAA2, ACE, ACE2, ACP5, ACSL4, ACSL5, ACTR2, ACTR3, ADA2, ADAM12, ADAM19, ADAMDEC1, ADGRE1, ADGRE5, ADORA3, AGPAT5, AHR, AIM2, AKR1A1, AKR1B1, ALDH1B1, ALOX15, ALOX5AP, ANGPTL7,
ANK1, ANKRD44, ANP32A, AP2M1, APBB1IP, APOBEC3C, APOL1, APOL6, ARF4, ARHGAP45, ARHGDIB, ARL6IP1, ARL6IP5, ARPC1B, ARPC3, ARPC4-TTLL3, ARPC5, ATP5F1A, ATP5F1B, ATP5F1E, ATP5MG, ATP5PB, ATP5PO, ATP6AP2, ATP6V0D2,
ATP6V1A, ATP6V1B2, ATP6V1E1, B2M, B4GALT1, BACC1, BFSP2, BIN2, BOLA2B, BST2, BTG1, BTK, BTN3A3, BZW1, C14orf119, C1QTNF5, C1R, C1S, C5orf15, CALM1, CALU, CANX, CAP1, CAPRIN1, CARD16,
CBL, CCL1, CCL5, CCL8, CCR2, CCR5, CCR6, CCRL2, CCT4, CCT5, CCT7, CD160, CD163, CD163L1, CD180, CD1B, CD1C, CD1E, CD244, CD300LB, CD300LF, CD37, CD38, CD3D, CD3E,
CD4, CD40LG, CD47, CD48, CD52, CD53, CD63, CD70, CD74, CD79A, CD8B, CDC50A, CEACAM21, CERKL, CFB, CHCHD2, CHRDL2, CHRNA1, CHST2, CLCN1, CLEC10A, CLEC4C, CLEC4E, CLEC6A, CLEC7A,
CLEC9A, CLIC1, CLSTN1, CLTC, CNOT6L, COL3A1, COL6A3, CORO1A, COTL1, COX4I1, COX7B, COXFA4, CPVL, CPXM1, CRTAM, CSDE1, CSF2RA, CSF2RB, CSF3R, CSGALNACT1, CST3, CTNNB1, CTSB, CTSC, CTSK,
CTSL, CTSS, CTSZ, CYBB, CYFIP2, CYP2S1, CYP4F8, CYP7B1, CYRIA, CYTH4, DAZAP2, DAZL, DDX3X, DHRS7, DIO3, DNAJA1, DNAJA2, DNLZ, DOCK11, DOCK2, DOCK8, DOK2, DPYS, DRAM1, DTX3L,
DYRK2, DYSF, ECEL1, EEF1A1, EEF1B2, EID1, EIF3F, EIF3H, EIF5, EIF5AL1, ELOVL5, EMC7, EMILIN2, EMP3, ENO1, EPHB2, EPSTI1, F2R, F8A2, F8A3, FAM24B, FAU, FBXO30, FCER1G, FCGR2A,
FCRL5, FCRLB, FERMT3, FGL2, FGR, FKBP1A, FLII, FLNA, FMNL1, FMNL3, FN1, FNDC9, FPR3, FREM3, FSD1, FTH1, FUCA2, FUNDC2, FUT7, GABARAP, GAPDH, GARS1, GDI2, GDPD4, GHITM,
GJA9, GLIPR2, GLP2R, GMFG, GNAI2, GNS, GPAT3, GPNMB, GPR141, GPR15, GPR152, GPR183, GPR34, GPR55, GPR65, GRAP, GRB2, GRPR, GSDME, GSTO1, GTF3A, GYG1, GZMA, GZMB, H1-5,
H2AC11, H2AC12, H2AC14, H2AC20, H2AC4, H2AC7, H2AZ1, H2BC11, H2BC12, H2BC13, H2BC14, H2BC17, H2BC3, H2BC4, H2BC5, H2BC9, H3-3B, H3C7, H4C15, HADHA, HAVCR1, HAVCR2, HCK, HCLS1, HEXB,
HHLA2, HINT1, HLA-A, HLA-B, HLA-C, HLA-DMA, HLA-DMB, HLA-DOA, HLA-DPA1, HLA-DQA1, HLA-DQB2, HLA-DRA, HLA-DRB1, HLA-DRB3, HLA-E, HNRNPC, HNRNPF, HNRNPH2, HNRNPK, HPCAL4, HPRT1, HRH2, HSH2D, HSP90AB1, HSP90B1,
HSPA13, HSPA5, HSPA8, HSPE1, HTR2B, HTRA1, ICAM1, IFI16, IFI30, IFITM1, IFNE, IFNG, IFNGR1, IGF1, IGFLR1, IGSF6, IKZF1, IL10, IL10RA, IL12RB1, IL13RA1, IL17REL, IL2, IL22RA2, IL24,
IL26, IL2RA, IL2RG, IL32, IL4I1, IL6ST, INA, INPP5D, INSL3, IRF8, ITGA4, ITGAD, ITGAM, ITGAX, ITGB1, ITGB2, ITM2B, ITM2C, JAML, KBTBD8, KCNA2, KCNN1, KDELR2, KHDRBS1, KIF20B,
KIR2DL4, KLHDC7B, KLHL14, KLHL5, KLHL6, KLRC1, KLRF1, KPNA2, KPNB1, KRTCAP2, KYNU, LAMP5, LAP3, LAPTM5, LAYN, LCK, LCNL1, LCP2, LDHA, LDHB, LEPROTL1, LGALS3, LGALS9, LGI2, LGMN,
LILRA1, LILRA2, LILRA3, LILRB2, LIMD2, LIMS1, LITAF, LRRC15, LRRC8D, LSM3, LTA, LTB, LTBP1, LUM, LY86, LYN, LYZ, M6PR, MAGOHB, MAN2B1, MAP1LC3B, MAP1LC3C, MAP3K19, MAP4K1, MAP4K4,
MAT2B, MAZ, MBNL1, MCM6, MCUB, MDH1, MKX, MMP11, MMP2, MMP9, MNDA, MOB1A, MOGAT1, MOXD1, MPEG1, MPO, MPZL1, MRC1, MRM2, MRO, MRPL54, MS4A6A, MS4A7, MSN, MSR1,
MTHFD2, MXRA5, MYH8, MYL12A, MYL12B, MYL6, MYO1F, NABP1, NACA, NCF2, NCKAP1L, NCOA4, NCOA7, NCR1, NCR3, NDUFA1, NDUFS5, NELL2, NETO2, NEURL3, NFKB1, NIBAN1, NKG7, NLGN4X, NLRP3,
NMI, NPC2, NPM1, NRIP1, NRP2, NUDT19, OAZ1, OGDHL, OLR1, OPRL1, OR13G1, OR1N2, OR4M2B, OVCH1, PABPC1, PACSIN1, PARK7, PARM1, PARP1, PCBP1, PCK2, PCLAF, PCNA, PCYT1B, PDCD1,
PDCD1LG2, PDIA3, PDIA6, PFN1, PGAM4, PGK1, PGLYRP2, PHGDH, PIK3CG, PLAC8, PLBD2, PLCB2, PLEK, PLEKHO1, PLPP6, POMP, POTEF, PPA1, PPIA, PPIB, PPP1R3G, PPP2CA, PPT1, PRCP, PRDX1,
PRDX4, PREX1, PRKAR1A, PRPS1L1, PRR11, PRRC1, PRSS35, PSMA1, PSMA2, PSMA4, PSMA6, PSMB1, PSMB10, PSMB2, PSMB3, PSMB4, PSMB6, PSMB8, PSMB9, PSMC2, PSMD1, PSME1, PTAFR, PTGDS, PTGES3,
PTH2R, PTMA, PTP4A2, PTPN7, PTPRC, PTPRE, PTPRJ, PTPRU, PTTG1, PYDC1, PZP, RAB19, RAB31, RAB32, RAB33A, RAC2, RALA, RAN, RASSF2, RASSF3, RBPJ, RFTN1, RGS10, RGS18, RHAG,
RHOA, RHOG, RNASE1, RNASEK, RNF139, RNF145, RNF2, RPL11, RPL12, RPL13A, RPL14, RPL15, RPL17-C18orf32, RPL19, RPL23, RPL23A, RPL26, RPL27, RPL27A, RPL31, RPL32, RPL34, RPL35, RPL5, RPL6,
RPL7, RPL7A, RPL8, RPLP0, RPLP2, RPN1, RPN2, RPS10, RPS11, RPS12, RPS14, RPS15, RPS15A, RPS16, RPS17, RPS18, RPS2, RPS23, RPS24, RPS3, RPS4X, RPS6, RPS8, RPSA, RRAGA,
RTP4, RUBCNL, RUMY4, S100A4, S100B, S1PR4, SALL1, SAMD9, SAMHD1, SAMSN1, SARAF, SASH3, SCARB2, SCGB1D1, SDCBP, SDF2, SDHD, SDK1, SEC11A, SEC14L3, SEC24D, SEC61A1, SELENOP, SELENOT, SELL,
SELPLG, SEPHS2, SERINC1, SERPINB1, SERPINE2, SERPING1, SET, SFT2D2, SFTPA2, SGPP1, SH2D1A, SH2D1B, SH3TC1, SHISAL2A, SIGLEC5, SIGLEC7, SIGLEC9, SIRPG, SIVA1, SLAMF7, SLAMF8, SLC12A3, SLC16A1, SLC20A1, SLC22A16,
SLC25A3, SLC2A3, SLC35G1, SLC39A7, SLC4A10, SLC66A3, SLC6A20, SLC6A6, SLC6A7, SLC71A1, SLC7A5, SLC7A8, SMIM29, SMIM30, SNRPG, SNX10, SOAT1, SOD1, SPATA31E1, SPCS1, SPIB, SPPL2A, SPRED1, SQOR, SRFBP1,
SRGN, SRP14, SSR1, ST3GAL5, ST8SIA4, STARD8, STEAP1B, STOM, STT3A, SUMO2, SURF4, TAB2, TAS2R50, TBX20, TBX21, TBXAS1, TESPA1, TEX15, TGFB1, TGFBR1, TGFBR2, THY1, TKTL1, TLR7, TLR8,
TMC8, TMED10, TMED2, TMED9, TMEM109, TMEM123, TMEM167A, TMEM176B, TMEM244, TMEM248, TMEM70, TMIGD3, TMSB10, TMSB4X, TNFAIP8, TNFRSF1B, TNFRSF21, TNFRSF4, TNFRSF9, TNFSF10, TNFSF14, TNNC1, TOX4, TPI1, TPT1,
TRAT1, TREM1, TREM2, TREML2, TRIB2, TRPV2, TUBA1A, TUBA1B, TUBB, TXNDC17, TXNDC5, TXNRD1, TYROBP, UBA52, UBASH3A, UBB, UBC, UBD, UBE2F, UBE2J1, UBE2N, UBIAD1, UBQLN2, UNC5A, UPK3A,
UQCRB, UQCRC2, UXS1, VAV1, VIM, VMP1, VPS29, VPS72, WAS, WDFY4, XRCC5, XRCC6, YBX1, YWHAB, YWHAH, YWHAQ, ZBED2, ZC3HAV1, ZDHHC4, ZEB2, ZFAND6, ZNF280B, ZNF695, ZYX

Down-regulated or lower (884):
KDM4B, TRIOBP, ING5, HDAC10, ZSCAN18, MYO18A, ABLIM2, CCDC146, VPS13D, SNX21, RHOT2, OSBPL5, UNC13B, AHDC1, TRIM66, CLDN8, LMLN, CCDC40, CEACAM7, GOLGA8B, PHYHIP, VPS36, CDK10, AGAP3, ADAMTS13,
LFNG, KRT36, EXD3, EHMT1, OPLAH, VWA2, L3MBTL4, SAFB2, L3MBTL1, VIL1, CCDC183, DGCR8, ULK3, PHKA2, FAM3D, GABRE, TCEA3, MRNIP, CUL9, ANKRD16, NEIL1, TSSK1B, SMOX, GALNS, KCNK5,
CLIP4, GOLGA7B, FOXO6, SPINK1, FAM90A24, STX1B, DNAH3, MORN1, CNTROB, HIVEP3, CNTNAP3C, TNK2, EXOC6B, ATF6B, CROCC, CARMIL3, IL20RA, CSAD, BOC, C16orf96, MAML3, AP1G2, CDH22, COL9A3, BICDL2,
SEMA6C, ARHGEF26, ST6GALNAC2, LAMB4, QRICH2, MAN2C1, SUN1, FOXD4L5, MYBBP1A, VAX2, ENGASE, ANKZF1, SLC22A15, TCHP, FAM219A, GNRH1, SLC25A27, FAM156B, MEGF6, SNX33, NLRP4, XPC, RBM19, DOCK1, B4GALNT4,
NPM2, BEST2, ARHGAP40, PLEKHG5, LIMS2, IQSEC2, CACNB1, GATA3, CABIN1, D2HGDH, RIBC2, TRIM56, CCHCR1, PRPF40B, RIMBP2, GDPD2, THSD4, TIMM44, ITPRID1, ARVCF, SPDYE18, MYO3A, PLEKHG6, ID4, ABCA7,
DUOX2, FSCN2, GPHN, CFAP73, FHIP1B, ARGLU1, MIPOL1, RALGDS, ANKRD23, LLGL2, CAPN10, CAMSAP3, SYT17, PRKCSH, MYEOV, FMN1, PICK1, SYNE2, PLA2G6, TCP10L, DRC4, TMEM132B, KRI1, PRPH2, SS18L1,
DVL1, PLXNB3, NOL3, DQX1, PER2, CEP72, SLC60A1, HOXA4, RBM5, RASSF6, SGSM1, PITPNM3, PDZD4, CAPN3, CCDC154, TNNI2, AKAP8L, ESRP2, NPHP4, TBATA, WNT3, ZNF653, KMT2B, PPFIA3, HAUS7,
SLC9A4, RCCD1, GEMIN4, SOX6, COL2A1, PRICKLE4, LGALS4, PIDD1, TRPV1, DUS3L, NBPF12, ZNF135, PNN, IGSF9, IKBKB, CFAP53, SMARCC2, ASPG, RABL2B, ITPR3, RAB40B, TRAPPC14, GOLGA8A, FAM193B, LRRC56,
TTC31, GSTA3, KMT5C, GTPBP3, EVPL, AHNAK2, OSBPL6, GSTM2, PARP6, CAMKV, ANKRD39, ELMO3, NHSL3, ZNF512B, MPP2, SH3BP2, IGSF5, RBM39, NVL, AQP7, ARHGEF28, INSYN1, PCGF3, ALS2CL, EPHX2,
SMG1, CNTNAP3B, TTLL3, SCEL, MTA1, CXXC1, SULT1A3, LGALS12, SRRM2, DNAH11, CORIN, PARD3, TAFAZZIN, FAT2, COL4A6, TRIM7, CDC42BPG, SPSB3, PLA2G4F, OR2T2, PCDHGA11, NGEF, HAUS5, CFAP70, PLEKHN1,
KDM4A, TRAK1, ASAP3, FOXN4, CDH4, PCDHA8, MAPKBP1, SLC26A5, ATG16L2, MCC, SH3GLB2, EDAR, PHF8, AOPEP, ENTREP1, CTRB2, SZT2, PPP1R13L, DHPS, CACNA1H, GTF2IRD2B, MYOM2, SMURF1, CLASRP, DDX39B,
TPRG1, SPG7, LENG8, DCAF4, PRR36, PAXX, CGB7, PLEKHA7, NUAK1, TUBGCP6, FYCO1, PLCH2, FBXO17, RORC, INPP5E, IL36R, GPC2, JMJD7-PLA2G4B, PCDHGB3, CENATAC, SCRIB, MKS1, MYH14, ACP6, MAPK8IP3,
ZNF839, ITPR2, IQANK1, TNNT2, DLL1, AAAS, WDR72, TANC1, CREBZF, GPC1, SPPL2B, TNFRSF25, ZC3H8, KRT77, ELL3, FAM227A, CPNE9, DHX34, FOXP2, JMJD7, ANAPC2, MAP3K6, ABCC3, RHBDF1, TNNT3,
LRSAM1, OBSCN, LPIN3, MROH1, ICA1, RGL2, AP5Z1, DPEP3, NCBP3, ECHDC2, CRY2, CAMKK1, CAMTA2, CHKB, MISP3, FBF1, CYP4X1, ZDHHC11, CLK3, WNT2B, KLRG2, HOXA9, OBSL1, ACAD9, PPM1J,
RALGPS1, CIMAP1C, TET3, ARL10, RAD9A, FLYWCH1, NUMA1, WNK2, FANCE, FARP2, RECQL5, WDR59, RPS6KA6, HRAS, IL17RC, C1orf35, STAT6, RAPGEFL1, KHDC4, RIC3, SRRT, LDB2, RHPN1, COPS7B, ANKS3,
RUSC1, POU5F2, ARHGAP39, KLHL17, ARHGEF10, ZXDC, DALRD3, OSBPL10, PHLDB1, DDRGK1, CAMK2B, IFNLR1, CRYBG2, ANKRD18A, TMEM120B, ACSF2, MYO19, SGSM2, IKBKG, ZNF692, DDX55, MBD6, JAG2, DIS3L2, UBXN11,
HSF4, SYTL1, FBXO44, KYAT1, CELSR1, STK4, PATJ, USP54, SLC4A5, QTRT1, GALT, TMEM184A, P2RX7, EFCAB6, SRPK3, PPP6R2, ANKRD11, PNLIP, RXRA, MSL1, PALMD, DNAJA4, RPRD1A, CAPZA3, ANXA8L1,
C1orf21, TBX3, SLC9A2, MAP6, BRD9, KMT2D, EPB41L4B, SRCIN1, CFAP44, MIB2, ADAM11, TUBE1, TACC2, FHIP2B, HEMK1, EPHB6, MAD1L1, ZNF577, LMBR1, SNRNP70, CA12, CFAP144, PRODH, ARHGAP33, TSC1,
HYI, GOLGA8Q, FMNL3, BRF1, SSH3, INTS3, THTPA, EDA, CERS6, RAB11FIP3, MTMR11, ATP13A5, FOXD4L1, FZR1, PHYHD1, GABBR1, PCLO, PRR12, KLF8, PLXNA3, B4GALNT3, SAXO4, TPPP, TRMT44, TOP6BL,
UBN2, JAKMIP3, OR2T5, COL7A1, SH2B1, HSBP1L1, EFS, PPP2R3B, MIGA2, COL27A1, CWC25, MST1R, USP36, TNS4, VRK3, OVOL2, UNKL, NEBL, NSMF, NISCH, KIF27, CEP104, ERCC1, PALM3, OBP2A,
CES4A, NPIPA3, SMPD2, ARHGEF19, ZNF471, CRACDL, LAMA5, RSRC2, NTF4, TG, ADGRD2, MACROD2, PPP1R12C, NLRP1, INTS11, DUS1L, RPH3AL, IMMP2L, BUB1B-PAK6, HOOK2, TELO2, CDK3, CCDC191, MOV10, NRBP2,
MAN2A2, JDP2, SH2D3A, DDX18, CNKSR3, BAIAP2L1, MUC20, ZKSCAN1, IQCN, ATP2B4, ERBB4, MUC5B, CHRNA4, TRMT2A, TSGA10, MUS81, ANKRD18B, TOM1L2, KIFC2, NOS1AP, ATP6V0A4, OXER1, VANGL2, LUC7L3, ADAMTS17,
HDAC7, PAXBP1, VIPR1, EGFL8, SERPINA9, NDOR1, TRPM4, POLE, COL11A2, MSTO1, ATP2A1, ENOSF1, C21orf58, NTN5, CEP250, TMEM91, CAPN12, SPTBN2, LIN7B, CEP131, CPSF1, RDH13, FAM221A, PDZD7, DNAH17,
ATF3, TRIM45, HOXA6, CHADL, RNF43, PPOX, MPPED1, TSNARE1, CDH20, DZIP1L, GIGYF1, PRKN, IGSF9B, TEPSIN, MLXIP, PABPN1, ZDHHC11B, AP4M1, PDZD2, SYT8, B3GALT5, EPS15L1, ZNF793, PLEKHG4, CALN1,
CYP2W1, CATSPER2, EPS8L2, CYP4B1, PKD1, METTL22, ZNF862, KY, MMACHC, STK25, USP40, CNKSR1, KLK1, WHRN, ATP6V1C2, STX16, BSDC1, ARHGEF37, ZNG1C, DNMBP, GOLGA8N, TTLL4, PLXNB1, CIAO3, GCGR,
FNBP4, PLEKHH1, LRRC1, KSR1, PTPN21, AMT, POU2F3, FNBP1L, GON4L, DNAJC17, LPA, ASAP2, NUP62CL, SHC2, PPARGC1A, GRTP1, CYP2D7, SLC35D3, RTEL1, PIAS3, FIGLA, PHF21B, WBP1, CCNL2, CEL,
TTC23, MMP28, EPB41L4A, SUSD2, CC2D1A, EVPLL, CA9, CYP4F12, STRC, ADCK5, LMTK1, PNPLA7, UCKL1, COQ8A, WFDC3, LUC7L, IL11RA, TRIT1, FGFR3, GOLGA6A, CRAMP1, ANO9, BBS1, IRX4, DDX51,
TNPO2, HOXA5, POLM, TSEN54, PCNT, SYMPK, ZNF747, POMGNT1, DRICH1, SNAPC4, NEURL4, EGFR, WFDC13, DLG5, PPFIBP1, MAT1A, ARL17B, GPR12, IL17RE, HCN3, LMF1, PCP2, RNF212, KRT15, RABEP2,
TTC12, PIK3C2G, KIF12, METTL17, COL4A5, DRC3, DOT1L, KLC3, DGCR6L, CEP164, PNKP, SP8, BAZ2B, GABRP, BICDL1, GRHL2, SCAPER, MAP3K13, MCF2L, MDN1, CFTR, RALGAPA2, NEB, IGFL2, CDK5RAP3,
BCL11A, ACADL, PRX, NPIPA9, FOS, GRID2IP, ZNF783, GRAMD4, NPIPA2, SARS2, ACAP3, CLEC2A, NOL12, PRDM15, C19orf44, KLHL31, ARHGEF9, DMAP1, YBX2, INO80B, LARGE2, MMS19, ATP6V1B1, DCST2, CGN,
SOX5, MICAL3, SIPA1L3, EPHB1, TAF1C, CCDC9, LHFPL7, GPT, NAT9, YJU2B, LMNTD2, AARS2, RBBP8NL, TUFT1, LIMK2, KLHL29, GPRC5C, BCAR3, PHRF1, ABCD4, CCDC148, TRPV4, NBPF10, CCDC171, TFCP2L1,
TMEM134, MFSD2A, PCDHGA7, EPN2, GOLGA8R, ESPN, IFT140, MOK, GOLGA6L9, CMYA5, GUCA1B, AFMID, TRPV6, LIPH, SEPTIN5, DGKQ, MRI1, SMG5, ARHGEF5, RSPH1, SLC22A17, CASZ1, DNAAF3, CDHR1, NPY4R2,
FRMD4A, HOXA3, POLR3E, RABL2A, ZFYVE26, PRKCZ, ESRRG, CLASP1, STARD5, ATL2, NOL4, ANKRD35, EVC, CPT1B, SLC29A2, ZNF282, AKAP17A, ZNF335, ZFP64, ANO8, SPTBN4, C3orf52, GRIPAP1, PRRC2B, TMEM259,
DTX2, FOXN1, LRIG1, AACS, PAPLN, GOLGA1, HECTD4, ATAD3B, TBC1D8, ACADVL, CELA3A, PIK3C2B, MYH3, PPIP5K1, MATCAP2, ZNF324, OR13J1, ACSS1, DGKA, NEK8, CPSF7, CTNND1, FBRSL1, INO80E, HSD11B2,
N4BP3, NANOGP8, DCST1, TSC2, BRSK2, FA2H, IFT122, BNIPL, CYP3A5, MACROD1, PRKRIP1, LMO1, GPER1, ACBD4, CA3, ADAMTSL3, EEF2K, SIN3B, SHROOM3, WDR4, MAPK15, CCDC159, MTCL2, COBL, CALCOCO1,
KAT2A, ANK3, RAB40C, TBC1D17, ODAD1, CDNF, COL5A3, SPTAN1, DHX16
